Rat femur 6 weeks vs 26 weeks GDS509 aging:256
Rattus norvegicus, Enrichr library Aging Perturbations from GEO

Study: GDS509
Set type: genes differentially expressed between older and younger samples
Resource: http://www.ncbi.nlm.nih.gov/geo/

Up-regulated or higher (186):
mt-Nd2, Snca, Sqstm1, Prdx2, Ubb, Nek7, Adissp, Ndufa6, Eno3, Scn1b, Clu, Slc41a3, Dapk2, Klhl41, Cyp4f6, RGD1564318, LOC100363671, Pfkm, Rps2-ps1, Sncg, Hbb-b1, Rpl37, Ca2, Ccndbp1, Fabp4,
RT1-CE12, Myh7, Sprr1a, Cyp2a1, RT1-S3, Hspb6, Slc3a2, Kcnj11, Ndufs7, Becn1, Tma7, Dnaja4, Thrsp, mt-Nd4, Gaa, Hmox1, Aldh1a1, Bnip3l, Padi2, Tpi1, Capns1, Zfp106, Prkaca, Atp2a2, Selenow,
Atp5pb, Nr4a1, Arfgap2, C7h22orf23, Hbbl1, Sh3gl1, Msx2, Park7, Atp9b, Cox4i2, Ddr1, Septin5, Atp2a1, Eif4a2, Myl12a, Ndufa5, Cox4i1, mt-Nd5, Tpm1, Tcap, Bag6, Abcc6, Ucp2, Gapdh, Rhd,
Pgam2, Lgals9, Flnc, Ndufb10, H19, Bin1, Tnni2, Tuba4a, Hba-a3, S100a1, Hyal2, Mpc1, Tecr, Fis1, Irf7, Cdc25b, Alas2, Csde1, Rpl3l, Rps17, Camk2b, mt-Co1, Mgst3, Dynlrb1,
Idh2, Pabpc4, Cox8b, Ftl1, Gpx4, Cyc1, Tnni1, Lpl, Cmc2, Pdk2, Cox6a2, Cnbp, Cryab, Ube2b, Ndufb8, Rxrg, Myh4, Myl9, Mapkapk2, Slc4a1, Gsta1, mt-Co3, Ldhb, Hspb2, Aldoa,
Rrad, Rsad2, Ndrg2, Ncoa4, Mybpc1, Uba52, Hagh, Gpx1, Csrp3, Rps14, Myl2, Furin, Ralgds, Pdlim3, Muc17, Ppp1r1a, Ppp1cb, Nol3, Slc2a4, Apoe, Des, Rps29, mt-Cytb, Ctsb, Glul,
LOC366772, Ubc, Gabarapl2, Myl3, Eif4ebp1, Ctsd, Ndufb2, Flot2, Cxcr1, Slc25a4, Uaca, LOC683399, Stmp1, Pygm, Stxbp1, HBA1, Ndufv2, Cd36, Igkvl5, Ighg1, Fxyd1, Drd3, Myh1, Ca3, Hadhb,
Nr1d1, Asb2, Trim54, RT1-DOa, Mdh1, Ndufa9, Cd36l1, Cma1, Mylk2, Pkm, Ctdsp1, Ybx3

Down-regulated or lower (413):
Acp5, Acta1, Actb, Actc1, Actg1, Actn2, Ahnak, Akap12, Akr1a1, Alad, Alox15, Alpl, Anapc5, Anxa1, Anxa2, Anxa5, Anxa6, Ap2m1, Aph1a, Arf1, Arf4, Arf6, Arpc1b, Arpc5l, Asph,
Aspn, Atp1a1, Atp1b3, Atp2a3, Atp5f1a, Atp5f1b, Atp5f1c, Atp5f1d, Atp5f1e, Atp5mc1, Atp5mc2, Atp5pf, Atp5po, Atp6v1a, B2m, B4galt6, Bglap, Bgn, Blmh, Btg1, Btg2, Cacna2d1, Calm1, Calm2, Calr,
Calu, Canx, Capza1, Capza2, Casq1, Cbfb, Cbx1, Ccnd2, Ccnd3, Ccnl1, Cd24, Cd37, Cd48, Cd53, Cd63, Cd72, Cd81, Cd9, Cdc42, Cdc42ep3, Cdk4, Celf1, Ckm, Cltc, Cnn3,
Col11a1, Col12a1, Col1a1, Col1a2, Col3a1, Col5a1, Col5a2, Coro1a, Cox5a, Cox7a2l, Cox8a, Coxfa4, Cpe, Crip2, Crp, Crtap, Csrp1, Cst3, Ctbp1, Ctsh, Ctsk, Cxxc5, Cyba, Cycs, Dab2,
Dad1, Dcn, Ddx39a, Ddx39b, Ddx3x, Dgkz, Dhrs7c, Dmtf1, Dut, Dynll1, Eef1a1, Eef1g, Eef2, Eif2s1, Eif3d, Eif4g2, Eif4h, Eln, Elob, Eloc, Eno1, Ezr, Fabp3, Fgfr1, Fhip2a,
Fkbp11, Fn1, Fstl1, Fuca1, Fyn, G6pd, Gdi1, Gnai2, Gnai3, Gnas, Gnb2, Gng10, Gng5, Gpc1, Gpd1, Gpx3, Grb10, Grn, Gstm2, Gusb, H2AFX, H2az1, Hdlbp, Hist1h2af, Hmbs,
Hmgb1-ps33, Hmgb2, Hnrnpa2b1, Hnrnpa3, Hnrnpab, Hnrnpf, Hnrnpk, Hnrnpu, Hsp90aa1, Hspa5, Hspa8, Hspd1, Ibsp, Id2, Id3, Idh3g, Ifitm3, Igh-6, Itgb1, Itm2b, Kctd13, Kif4a, Kifc1, Klhdc3, Lamc1,
Lbh, Lcn2, Lgals1, Lmna, LOC100361259, LOC100362049, LOC100362110, LOC100364212, Rpl19l4, LOC100366233, Rbm39, Lypd8l1, LOC257642, LOC361942, LOC499355, Ndufs6, Rpl32l3, Cox6b1, Rpl23a-ps20, Lox, Lrrc59, Lum, Lyz2, Macroh2a1, Map4k1,
Mapk3, Mcm6, Mcm7, Mcpt8l2, Metrnl, Mgp, Mgst1, Mgst2, Minpp1, Mmp13, Mmp14, Mmp2, Mmp9, Mprip, Mrfap1, mt-Co2, Myadm, Mybpc2, Mycbp2, Myh2, Myh3, Myh6, Myl1, Myl11, Myl12b,
Myl6, Myl6b, Natd1, Ndufb3, Ndufc2, Nedd8, Nfkb1, Nktr, Nme2, Nnt, Nphp1, Nrp1, Nucb1, Nup210, Nxf1, Omd, P4ha1, P4hb, Paics, Pcna, Pcolce, Pdia3, Pdia6, Pdlim1, Pf4,
Pfn1, Pgam1, Pgk1, Pik3cd, Pitpna, Plod2, Pmepa1, Pnrc2, Polr1d, Polr2g, Postn, Ppia, Ppib, Ppp1cc, Ppp2r1a, Prr13, Prss35, Np4, Ptma, Ptn, Ptov1, Ptpn6, Pttg1ip, Pvalb, Rab10,
Rab11fip3, Rack1, Rap1b, Ratnp-3b, Rbbp7, Rbck1, Rcn3, Rpl8l1, Hmgb2l2, Rpl12l2, Rpl10, Rpl10a, Rpl11, Rpl12, Rpl13a, Rpl14, Rpl15, Rpl17, Rpl17-ps1, Rpl18, Rpl18a, Rpl19, Rpl23, Rpl24, Rpl26,
Rpl27, Rpl27a, Rpl28, Rpl29, Rpl3, Rpl31, Rpl35, Rpl36, Rpl41, Rpl5, Rpl6, Rpl8, Rpl9, Rplp0, Rps10, Rps11, Rps12, Rps15, Rps16, Rps18, Rps19, Rps2, Rps21, Rps23, Rps26,
Rps27a, Rps27l, Rps3, Rps4x, Rps5, Rps6, Rps7, Rps8, Rps9, Rpsa, RT1-A2, RT1-CE16, RT1-A, S100a10, S100a4, S100a9, Sdcbp, Sdha, Sec61b, Sec62, Serinc1, Serinc5, Serpine2, Serpinh1, Set,
Sh3kbp1, Slc25a3, Slc25a5, Slc35b1, Slc37a4, Slfn2, Smc1a, Snrnp70, Snrpb, Snrpel1, Sparc, Spp1, Srgn, Srsf11, Srsf2, Srsf5, Ssr3, Stk38, Stmn1, Sub1, Suclg1, Taldo1, Tcn2, Tf, Tfrc,
Timp1, Timp2, Tkt, Tln1, Tmbim6, Tmed10, Tmed2, Tmem214, Tmem59, Tmsb10, Tmsb4x, Tnn, Tomm6, Top2a, Tpm2, Tpm3, Tpst2, Tpt1, Trim8, Tsc22d1, Tspan3, Tspo, Ttc3, Tuba1a, Tuba1b,
Tuba1c, Tubb5, Txn2, Unc119, Uqcr11, Vdac1, Vim, Ywhab, Ywhae, Ywhag, Ywhaz, Zfand6, Zfp36l1
